Organism: Homo sapiens
Source: Harmonizome dataset LINCS L1000 CMAP Chemical Perturbation Consensus Signatures
Set type: small molecule perturbation
Association: gene-small molecule associations by differential expression of gene following small molecule perturbation
Measurement: gene expression by L1000 assay

Increased expression (216):
HSP90B2P ITGB5 STK25 NTSR2 IRF8 NDUFA10 COPS8 CBR1 DRD5 NELFCD AAMP DHRS9 GNG5 TSEN34 NDUFS1 CPN1 MAGOH NDUFV2 CCND3 NUP62 LY86 RUSC2 FAM30A SNED1 ATP5MC3
YWHAB PDCD5 CDC123 IL12A EYA3 SERPINE1 EIF4E2 CSDE1 ETFA UTY LAMTOR2 PSMD5 EIF1AY ATP1A1 KDELR1 SPARC DDX3Y PSMD1 MDH2 KDM5D MBD2 LMTK2 CEPT1 TNNT1 TRAM2
COPS7B ENG CRHBP MOCS3 ACAA2 RNF114 ISOC2 PNOC FH SYMPK CD200 GFOD2 EIF2B2 TUBG1 GAS8-AS1 SMARCC1 PSMA7 RGCC INPP1 DCTD DHX35 NPM3 NDUFS3 TEAD3 GIGYF2
CCT3 CHMP2A PRRG3 STX1A LAMA3 BLTP2 TFF2 HSP90AB1 ILKAP POTEKP PLPPR2 RPL18 CAMK2G RPAP1 CALR SIGMAR1 DYNC1I2 THAP4 ADISSP CBL KLK8 RHO PSMA5 MRPL11 TEDC2
SEC14L1 SNRPA GNAI3 IFNA4 ZNF814 TCOF1 RIDA DLGAP2 PDE6A AHCY ZFTRAF1 SLC6A15 ELK1 TACR3 PDYN ESD EMC2 PRSS3 MRPL16 FKBP5 KCNK5 CALHM2 IL10RB SDHB CDT1
STARD8 ATP1B1 LRRC42 E2F1 WDR91 SERPINI2 GABPB1 PPP5C RRAGA SCFD1 RAC2 NUP160 KLF4 BAK1 RALB RPL5 CWF19L1 GSK3A NLRP3 PLEC SEC62 IRAK3 ZDHHC13 CSNK1G1 SMC4
PPP1R3A EPS8L2 ADH1B RPL30 CLDN17 CDC6 PDE4DIP RPL28 PCSK6 GRK2 SPON1 RHBDF2 RPLP2 CLCN2 GRHL2 YIPF5 DPM1 CHRNG DUSP2 IMPDH1 ATP5PD CAMKV TRIM15 CLIP3 ATP5IF1
RAD9A YIF1B LGALS4 LINC03124 NDUFA3 CGREF1 SAMD4B CAV3 RAB22A ILF2 GJB5 NRGN ANXA5 LIG1 HTR1F IMPA2 TUBA4A SPTLC2 ZNF835 STX11 PRKY SSTR4 PPP1CA SYPL1 PCID2
DUSP7 CALCRL STK24 ABT1 PRKACA UGT2B15 FASN VDAC1 CD99 EPS8L3 SH3GLB1 MYB P4HB MGLL STK4 RGS10

Decreased expression (222):
SPATA6, CXCL2, SOD2, TTC28, ZFX, ZNF45, TRAT1, CD247, SNCAIP, GPATCH2, GEMIN8, ABHD14A, LGALS8, COQ7, MID1, CEP112, CLCN4, BCL3, CX3CL1, PIK3IP1, CEP295, RELB, C1S, NACA4P, RIPK1,
SQSTM1, THAP10, DRC8, PANX1, CASP9, CXCL1, CD3D, PARN, CRTC3, CD3E, CREBL2, RAB8A, ANGEL2, TRADD, PRPF4, ANKRD49, NIBAN1, WRNIP1, LRP2BP, PDK3, SRPK2, CD6, CRY1, FBXO7, MAGI2,
ENTPD4, CCSER2, ZNF785, TTC12, VLDLR, OFD1, NFKBIA, NBEA, CCL17, SOBP, PRKACG, STEAP4, ZFP2, RRN3, BTBD7, PTPN4, DCAF1, PPM1H, ANGPTL2, CFAP45, CILK1, MRTFB, PLEKHA5, SLC11A2, EIF2D,
CSRP2, BIRC3, ITK, LY6G5C, EIF1AX, CEP162, SLC4A8, TTBK2, SELE, CDK19, DAPK2, KIF16B, GOLGA1, HOXA7, CXCL5, IL6, RCOR3, SBNO1, HIF1A, ZBTB10, PAEP, IFT140, RABGAP1L, AGA, C1R,
ROBO1, ZC3H12A, TRIM24, ZC2HC1C, BAG5, PRPS2, SNW1, ZNF484, ICAM1, PLA2G6, NKG7, NLGN1, EIF4E, MAN1C1, IL7R, SEMA5A, LTB, IL18RAP, CXCL6, SCO2, PIWIL2, FAM13A, ARMCX6, COX16, CDADC1,
STAT4, TNMD, ACAP1, UBQLN2, SALL1, TASP1, CRTAC1, STK39, SOCS6, TBC1D9, KLK3, TRMT1L, APBA2, PIK3C2B, NUP50, MMP9, CXCL8, DNAJC12, MARCHF6, RNPS1, SSX1, TNFAIP3, HPS4, WDR45, SCAPER,
ZNF91, CCDC93, PPFIBP2, VCX2, GALC, ZCWPW1, KRT38, UPK3A, PIK3C3, C3orf18, KAT2B, SACS, ZHX2, ALG13, SLC24A1, MKLN1, TNFRSF9, RABIF, ARHGEF12, TBL1X, DDIT3, ENO2, GOLPH3, INPP5K, IL1RAPL1,
OSTM1, TENM1, PTP4A2, CEP55, PDGFRL, IL18R1, EOGT, RPS6KC1, ZMYND10, VGLL4, KLRB1, HMGN3, POMZP3, TMEM254, BBIP1, TLR3, LINC01565, INPP4A, ZNF43, SYNM, HIRIP3, SGF29, ZNF84, LDLRAD4, PITPNC1,
TTC38, PIERCE1, GALR1, ZNF117, TENT4A, TRPC1, ZNF254, CISH, TBX3, NGLY1, CXCL3, CD2, LCN2, CHFR, SEC31B, NAA40, PGLYRP1, TARP, CDC14B, TWF1, DNAI7, ACADSB

Gene list: BRD-K66619295
